Gene set: AE-65-KK96_0.01uM
Species: Homo sapiens
Database: Harmonizome dataset NIBR DRUG-seq U2OS MoA Box Gene Expression Profiles
Description: Dose=0.01uM, 1-(1,3-Benzodioxol-5-ylcarbonyl)piperidine, AMPA Receptor Postiive Allosteric Modulators targeting GRIA1, GRIA2, GRIA3, GRIA4 (Novartis, 1370)
Link: https://pubchem.ncbi.nlm.nih.gov/compound/1370
Set type: drug perturbation
Association: gene-drug perturbation associations by differential expression of gene following drug perturbation
Measurement: gene expression by RNA-seq

Increased expression (4):
- RPS27 (ribosomal protein S27)
- CLEC4A (C-type lectin domain family 4 member A)
- SLC16A6 (solute carrier family 16 member 6)
- RHOG (ras homolog family member G)

Decreased expression (2):
- PPFIA1 (PPFI scaffold protein A1)
- MAFF (MAF bZIP transcription factor F)
